NN'-Diphenyl-P-Phenylenediamine-1000 mg/kg in CMC-Rat-Kidney-5d
Rattus norvegicus, Enrichr library DrugMatrix

Set type: genes differentially expressed in rat or human cells and tissues after a compound
Resource: https://ntp.niehs.nih.gov/drugmatrix/

Up-regulated or higher (291):
Plekhb2, Hpn, Oxa1l, Cndp1, Bex3, Bri3, Pdk2, Tbce, Adora3, Slc7a9, Gstm1, Gsta3, Cmbl, Bmpr2, Eln, Hand1, Arid2, Akap4, Herpud1, Slc38a3, Cox19, Ddx6, Tnf, Slc7a7, Vkorc1, Dstn,
Ephx2, Banf1, Nptxr, Mpst, Ctsl, Rai14, LOC302085, Popdc2, Vmp1, Bach1, Pgap6, Anpep, Rbbp7, Tmem205, Scn4a, Ldhb, Creg1, Faap24, Hadh, Gchfr, Pecr, Crb3, Sar1b, Slco1a1, Hal,
Gldc, Uap1l1, Clcn1, Acta2, Cotl1, Glul, Dusp2, Bsg, Itpa, UGT1A6, Pts, Slc22a5, Rhoc, Ftcd, Ndfip1, Ppp1r1b, Slc25a45, C17h6orf62-ps1, Scnm1, Mef2a, Vps51, Laptm4b, Khk, Ndrg1, Retsat,
Tsku, Btf3, Nrep, Npc2, Eif2s2, Adprs, Tmem252, Trak1, Ptcd3, Psma6, Rps3a, Depp1, Hmga2, Psat1, Cstb, Sat2, Txnip, Rnls, Adh1c, Stard10, Rarres2, Rrp7a, Crat, Mrps5, Thada,
Mcrip2, Stmp1, Sdhd, Cdc42, Atp6v0b, Slc27a2, Tmbim6, Clp1, Gpx2, Ldhd, Ltap1, Atp5mc3, Cisd1, Nlgn2, Bzw1, Vapb, Ppp2r1b, Fcgrt, Epcam, Foxa3, Nedd4, Alpk3, Pnrc1, Hacl1, Csde1,
Ppp1cc, Per1, Mrps12, Macrod1, Cbx6, Slco1a8, Tceal9, Ndufs2, Emc3, Thnsl2, Atp5pb, Comt, Uqcrc2, Tsc22d1, Lmcd1, Kiaa1191, Polr2c, Me1, Galm, Slc25a3, Gatm, Srsf5, Chst10, Idh3g, Ncbp1,
Fth1, Ipmk, Fam107b, Mpc1, Tns1, Bdh2, Ppp1r18, Ldha, Pbld1, Col4a5, Hopx, Fhl1, Isg20l1, Tpm4, Cldn3, Mgat3, Pcsk7, Snx5, Glod5, Nme3, Etnk1, Serf2, Eps8, Rps10, Sephs2,
Grn, Plec, Asic3, Hrg, Gclc, Baat, Copg1, Acsm2, Sars1, Slc22a12, Med1, Gda, Abi1, Icam2, Papss1, Usp2, Psmd11, Rnf139, F5, S100a4, Akr7a3, Cdo1, Itm2c, Nit1, Pabir1,
Srrm1, Mmp2, G3bp2, Spp2, Mtarc2, Acaa2, Asxl1, Dek, Agxt2, Pdzk1ip1, Slc6a8, C1qc, Ppfia4, Palm2akap2, Sult1c2a, Ppp4r3a, Ctdsp1, Tob2, Rdh16, Hprt1, Mgst1, Rpsa, Tln2, Mag, Dapk1,
Hpcal1, Tsc22d4, Cpne3, Myo9b, Trappc6a, Trim28, Mtmr11, Ces1c, Dlc1, Prdx1, Eci3, Sod1, Zfp36, Klf9, Sgta, Kcnt1, Ndufa3, Sert1, Arl8a, Crym, RT1-Da, Kmt2b, Inhbe, Ndufb11, Cdc50a,
Rps17, Kcna2, Arhgef7, Uty, Tacr1, Osbpl9, Pttg1ip, Lamp1, Kti12, Slc25a33, Ccng1, P4hb, Lamtor1, Ing4, Slc6a18, Rin2, Clpx, Cox5a, Serpini2, Slc22a18, Ntmt1, Cdip1, Dpp7, Crem, H1f0,
Pnp, Tnc, Eef1b2, Gsta2, Tgm2, Src, Calb1, Capn15, Uso1, Col4a1, Tuba1b, Ghdc, Folr1, Chd4, S100b

Down-regulated or lower (309):
Aadat, Acy1, Adi1, Adss2, Agrn, Ahcy, Akr1a1, Akr1b1, Alad, Alas2, Amfr, Anapc5, Ankib1, Ankrd13c, Anp32a, Anp32e, Apoo, Arf4, Arhgef18, Arl2bp, Arl8b, Arpc1a, Arpin, Atp1b1, Atp5f1a,
Atp5f1c, Atp5f1d, Atp5mc1, Atp6ap2, Atp6v1a, Atrnl1, Bckdhb, Bend5, Bkgd, Bola1, Btbd1, Bud31, C13h1orf115, C13h1orf116, Ca2, Calm3, Canx, Cbs, Ccdc47, Ccn2, Cd63, Cd74, Cdh1, Cdhr5, Cdipt,
Cela1, Chmp5, Chordc1, Churc1, Cib1, Cidea, Cisd3, Clk4, Cln6, Cltrn, Cnppd1, Coa5, Commd8, Copb2, Cops2, Cops4, Cops6, Copz1, Cox7b, Cryz, Cs, Ctsf, Ctsh, Cx3cl1, Cycs,
Cyp2e1, Dao, Dcxr, Ddc, Decr1, Defb1, Dhrs1, Dio1, Dnpep, Dpp4, Dusp3, Dynll2, Eef2, Eif2s1, Eif5, Emc10, Enpep, Erlin1, Esd, Ezr, Fabp4, Fahd2a, Fam120a, Fam91a1, Fbp1,
Fmc1, Fmo1, Furin, Fxyd2, Fzd5, G0s2, G6pc1, Gbe1, Glyr1, Gpx3, Gss, Gstp1, Gstt3, Haao, Hao2, Hddc3, Hexa, Hipk1, Hmgn1, Hmgn3, Hnrnpf, Hnrnpk, Hsd11b2, Hspa4, Hspa5,
Hspa8, Hspe1, Ibsp, Igfbp3, Igfbp5, Inmt, Ints14, Ip6k1, Kank1, Kctd6, Kdelr1, Klc1, Klk1b3, L3hypdh, Lamtor2, Ldhal1, Lhpp, Lias, LOC103690178, LOC690109, Lrp2, Lrpap1, Lsm14a, Man2c1, Mesd,
Mfn2, Mif, Minpp1, Mrfap1, Mrpl11, Mrpl28, Mrpl41, Mrps35, Msh2, Msrb1, Mtmr6, Ndufa10l1, Ndufa5, Ndufb10, Ndufb7, Ndufv2, Nedd8, Nek9, Nfe2l2, Nit2, Nomo1, Nr0b2, Nudt4, Odc1, Ola1,
Ostf1, Pah, Park7, Pck1, Pdcd2, Pdia3, Pdpk1, Pdrg1, Pgam1, Pgk1, Pitpnb, Pklr, Plau, Plcg1, Plpbp, Pls3, Pmpca, Pnpla2, Pnrc2, Podxl, Ppp2ca, Ppp2cb, Prelid1, Prph, Psma1,
Psma4, Psma5, Psmb3, Psmc2, Psmc4, Psmd2, Psme2, Psme4, Tep1, Pth2r, PTHR1, Pxmp2, Pyroxd2, Rab11a, Rack1, Ran, Rbis, Rbm10, Rbp1, Rere, RGD1561181, RGD1564906, Rhoa, Rida, Rilpl2,
Rnasek, Rnf10, Rnf7, Rpl10, Rpl10a, Rpl12, Rpl21, Rpl23, Rpl39, Rpl6, Rps11, Rps15, Rps19, Rps20, Rps6, Rps8, Rtcb, Samm50, Sdcbp, Sdhb, Sec31a, Selenop, Serp1, Slc19a1, Slc22a1,
Slc22a2, Slc25a30, Slc37a4, Slc3a1, Slc3a2, Slc4a4, Slc7a12, Slu7, Smad5, Smim7, Snrnp27, Snw1, Snx3, Sostdc1, Sparc, Spp1, Sptbn1, Sptlc1, Srrm2, Stag1, Stmn1, Stx7, Swi5, Tagln2, Tardbp,
Tcp1, Tff3, Timm10, Tmem134, Tmem14c, Tmem150a, Tmem256, Tmlhe, Tmpo, Trir, Tsen15, Tspan3, Tst, Tubb5, Ubqln1, Uck1, Ucp1, Ugdh, Umod, Unc5a, Upb1, Uqcrh, Urod, Use1, Vdac2,
Vdac3, Washc3, Wbp2, Wsb2, Ybx3, Ywhah, Zeb1, Zfand6, Zfp36l1
